Crispr Non-Canonical Nucleosome Baf GSE129846 7
Mus musculus, Enrichr library RNAseq Automatic GEO Signatures Mouse

Study: GSE129846
Set type: genes differentially expressed between conditions of a GEO RNA-seq study

Up-regulated or higher (250):
Slc5a3, Tars1, Hnrnpa2b1, Mrps10, Hspd1, Nars1, Ssb, Aars1, Nop58, Hspa5, Ola1, Ipo5, Rpl36, Pa2g4, Fbl, Hmgn1, Gm15387, Rgs1, Xpot, Adarb1, Rps13, Rps27a, Rps12-ps9, Rpl22, Kdm5d,
Cacybp, Pla2g12a, Zranb2, Eif4a-ps4, Morf4l2, Rps20, Noazfp, Tomm70a, Golga7, Rbbp7, Gnl3, Lsm5, Mrto4, Anp32b, Matr3, Cnbp, Rpl21, Lars1, Gm29216, Gtpbp4, Parp1, Rpl4, Rpl39, Atp5f1b, Sod1,
Rpl36a-ps2, Tube1, Sumo2, Rpl9, Mt1, Nme2, Ndufc2, Atr, Slc25a5, Spp1, Hmgn5, Mcm7, Gm7536, Ssrp1, Ptma, GM11518, Got1, Metap1, Rbmxl1, Slc39a8, Uhrf1, Nolc1, Nop56, Hnrnph1, Rpl10,
Mcm2, Sh3bgrl, Iars1, Rpl3, Shmt2, Cct2, Lyar, Mars1, Eprs1, Eif2s1, Rpl8, Taf1d, Cnn3, H2az1, Psat1, Ivns1abp, Paics, Ran, Rcc2, Nasp, Pno1, Zfas1, Npm1, Ide, Pdia6,
Snrpa1, Hells, Lig1, Serbp1, Hspa9, Ap3s1, Eef1e1, Rpl10a-ps1, Tfrc, Smyd3, Snx5, Tank, Mcm6, Apex1, Hnrnpdl, Gatm, Txnl1, Set, Abce1, Slc7a1, Rps9, Pck2, St13, Rpl30, Gm28661,
Rpl36al, Rpl36a, Eif4a2, Mthfd1, Rbm3, Pebp1, Rplp2, Ybx1, Mtf2, Wdr43, Noc2l, Odc1, Snrpf, Nsa2, Cox7c, Phgdh, Gars1, Rbpj, Ezh2, Tgm2, Plek, Gm10275, Hnrnpab, Cct7, Nsun2, Ccl3,
Ppan, Ube2e1, Sdad1, Mthfd2, Eef1b2, Atf4, Cycs, Rabggtb, Srsf3, Srsf1, Eef1d, Gm4631, Fabp5, Timeless, Ero1a, Eif2s2, Dut, Rpl14-ps1, Eef1g, Cars1, Bcap29, Tec, Tcp1, Mt2, Eno2,
Tra2b, Mcm5, Rps26, Tardbp, Srsf7, Eif1ax, Pabpc4, Rpl27a, C1qbp, U2af1, Mtrnr2l7, Syce2, Rps23, Rpl35, Cpd, Hsp90aa1, Rps8, Asns, Nap1l1, Snrpd1, Irf8, Myb, Tnfrsf8, Ddx1, Cct3,
Psma7, Swi5, Yars1, Rpl23, Ptprs, Ipo7, Armcx4, C9orf72, Hspe1, Ybx3, Cct5, Slc4a11, Rpl22l1, Cks2, Lmnb1, Hnrnpa1, Etf1, Ctps1, Atp6-ps, Slc7a5, Ranbp1, Ptges3, Impdh2, Cct8, Bcat1,
Sars1, Ghitm, Ruvbl1, Ppid, Eif4e, Rps2, Uap1, Tomm20, Hmgb2, Nucleolin, Rpsa, Acp1, Egln3, Lonp1, Rpl13, Ccl4, Hsp90ab1, Sgk1, Basp1, Angptl2, Cbx3, Ddx3y, Ncf1, Tipin

Down-regulated or lower (250):
9930111J21Rik2, Aak1, Abca7, Abcg1, Ablim1, Actb, Actg1, Add3, AI467606, AIM1, Akna, Ankrd44, Arap2, Arhgap1, Arhgap31, Arhgap4, Arhgap45, Arhgef1, Arhgef11, Arhgef18, Arl4c, Atf7ip, Atp10d, Atp2a3, B4galt1,
Baz2a, Bcl2l11, Bin2, Btg2, Capn2, Cblb, Ccr2, Cd27, Cd4, Cd48, Cd52, Cd8b1, Cdc25b, Cdc42se1, Cdipt, Cic, Cmip, Cnn2, Ctdsp2, Ctsa, Cyp2s1, Cyth1, Cyth4, Dennd1c, Dgka,
Dnah8, Dock2, Drc1, Dtx3l, Dusp7, E2f2, Ecm1, Eeig1, Elf4, Ep300, Fam53b, Flna, Flt3l, Foxk1, Foxo1, Foxp3, Frmd5, Fxyd5, Gata3, Gbp2, Gbp3, Gbp4, Gbp6, Gbp7, Glipr2,
Gm2a, Gm45234, Gm8797, Gna15, Gpr146, Gpr68, Gpsm3, Gramd4, Gvin-ps6, Gvin1, Gvin2, Gvin3, Gvin4, Gzmb, Hipk2, Hsd11b1, Ifi203, Ifi206, Ifi209, Ifi47, Ifitm1, Ifitm2, Ifitm3, Ifnar1, Ighm,
Igtp, Iigp1, Il18rap, Il1rl1, Il2rb, Il2rg, Irf2, Irgm1, Irgm2, Itga6, Itgae, Itgb3, Itgb7, Itih5, Itpkb, Jak1, Kat6a, Kbtbd11, Kif21b, Klf2, Klf3, L1cam, Laptm5, Lasp1, Lfng,
Lgals3, Lrrc32, Lrrc8a, Lrrc8c, Lsp1, Ly6c1, Ly6e, Macf1, Madd, Mark2, Mef2d, Mndal, Ms4a4b, Ms4a6b, Mtmr3, Mxd1, Mxd4, Myadm, Myh9, Myo1f, Myo1g, Nbeal2, Ndrg1, Nfatc2, Nipal3,
Nlrc5, Nsd3, Oas3, Osbpl3, Osbpl5, Pacs1, Parp14, Pbxip1, Pcyt1a, Pde2a, Pglyrp2, Pik3cd, Pik3r5, Pim2, Plec, Plekhm1, Ppm1h, Ppm1l, Ppp1r18, Ppp1r9b, Prex1, Prkcq, Prkd2, Prkx, Prrc2b,
Ptk2b, Ptpn9, Rasa3, Rasgrp1, Rasgrp2, Rassf2, Rbm38, Rbms1, Resf1, Rgs14, Rigi, Rin3, Ripor2, Zfp36, Rnf213, Rnf44, RP24-560O24.2, Rps6ka1, Rpsa-ps10, Runx3, S100a4, S100a6, S1pr1, S1pr4, Samd9l,
Samhd1, Sell, Selplg, Sesn3, Sfxn3, Sh2d3c, Sh3bp1, Shisa5, Sike1, Ski, Sla2, Slc12a6, Slc44a2, Slfn1, Slfn2, Socs3, Spn, Sptbn1, Add1, Ssh2, Sting1, Stk10, Sun2, Syt11, Tapbp,
Tbc1d20, Tcp11l2, Tecpr1, Tet3, Tgfbr2, Tgtp1, Tgtp2, Tln1, Tmem64, Tor1aip1, Trbc1, Trbc2, Trib2, Trim56, Tspoap1, Txnip, Ube2h, Vsir, Wnk1, Ypel3, Zbp1, Zbtb4, Zdhhc18, Zfp217, Zzef1
